# Bisoprolol (hemifumarate)_Panc 03.27

Organism: Homo sapiens
Source: Harmonizome dataset Tahoe Therapeutics Tahoe 100M Perturbation Atlas
Set type: drug perturbation
Association: gene-drug perturbation associations by differential expression of gene following drug perturbation
Measurement: gene expression by RNA-seq

Bisoprolol (hemifumarate) perturbation in Panc 03.27 cell line (Tahoe Therapeutics)

Increased expression (100):
GPRC5A FTH1 GAPDH NAMPT EEF1A1 TSC22D2 LAMB3 BHLHE40 KRT17 LOC112694756 PLAT AHNAK TGM2 HIF1A PGK1 KRT18 TNIP1 NAV2 NPEPPS ERRFI1 KRT19 SDC4 STAT3 HLA-A TXNIP
ESYT2 NRIP1 ANLN CALR TOP1 BIRC3 MATR3 ARRDC3 RNF19A TC2N TNFAIP2 WWC1 USP3 XPO1 MYH9 KMT2C UGCG LDHA ERC2 BAZ2A HSP90B1 TMEM123 B4GALT5 RAD21 TOP2A
CDCP1 CKAP5 MKI67 PTPN14 EEF2 CTNND1 ADAM9 MACF1 TM9SF3 LAMA5 HSP90AB1 KDM3A LATS2 HSPA5 TXNRD1 EZR ELF3 KRT8 AFAP1 WARS1 LSM14A ARHGAP29 ATP13A3 RB1CC1 RTN4
CANX ZDHHC20 PLEC OGA HLA-B CHD1 SEMA4B PJA2 ICAM1 P4HA1 PDIA3 HS3ST1 PPP4R1 CENPF HLA-C DSCAM PTBP3 RNF145 NCKAP1 TUBB WDR45B LRRFIP2 KLF10 GSN TFG

Decreased expression (100):
INTS6, LMO7, ZSWIM6, FN1, PLSCR1, HERC4, ZBTB20, TJP1, SYT14, PDLIM5, HSP90AA1, INPP4B, HDAC9, TMSB10, MAML2, PARP14, RPS3, MAP3K13, VCL, MYO6, ABTB2, ACTG1, EGR1, RNF213, LPP,
RPS8, SH3KBP1, N4BP2L2, MUC4, MYO1E, SVIL, RPL23, RIGI, MUC16, MBNL1, RCOR1, ETV6, AGAP1, RAD51B, GOLGB1, RASAL2, CD44, HMGA2, FUT8, RPS6, MT2A, HIVEP2, RAB7A, TNFRSF21, RPL37A,
HNRNPC, ANXA2, SIK3, ZDHHC13, ERBIN, EMP1, RPS19, GULP1, IGFBP3, SLC12A2, PTMA, ASPH, AEBP2, BLZF1, EXT1, VMP1, BACE2, PATJ, RPL9, RPL31, DDX60, SQSTM1, GNAS, SAMD4A, RACK1,
MACC1, EXOC4, IFI44L, IFI44, MBD5, RALY, IMMP2L, UBAP2, MX1, THRB, EPB41L5, STAT1, EHBP1, SERPINB2, KLF5, PPP1R13B, ITGBL1, PTPRK, MAML3, NUFIP2, DAPK1, ADAMTS9, RPL12, TLE4, FMNL2
